Cloxacillin (sodium)_CFPAC-1
Homo sapiens, Harmonizome dataset Tahoe Therapeutics Tahoe 100M Perturbation Atlas

Cloxacillin (sodium) perturbation in CFPAC-1 cell line (Tahoe Therapeutics)

Set type: drug perturbation
Association: gene-drug perturbation associations by differential expression of gene following drug perturbation
Measurement: gene expression by RNA-seq

Increased expression (100):
AHNAK LAMB3 SAMD4A HSPA5 SPTBN1 DTNA HSP90B1 APP ERO1A CANX IGFBP3 PPP1R15A FAM13A LAMC2 CXCL8 OGA NAMPT SMAD3 APLP2 GOLGB1 MYH9 BACE2 KANSL1 PPARD HNRNPC
FAM107B ESYT2 LMO7 GRB10 SDC4 HIVEP2 AFF4 BZW1 TTC3 ABL2 GFPT1 CD55 ELL2 SUCO GOLGA4 P4HA1 HNRNPU SRP54 AKAP12 SQSTM1 TMSB4X OPTN ANKRD11 AKAP13 ATF3
RBM39 RAI14 DSPP GULP1 FOS DENND4A GPCPD1 HSP90AB1 MXI1 SPSB1 GBE1 POLR2A FNIP1 IGF2BP2 AHNAK2 RAB8B PLEC NPM1 JMJD1C HDLBP TRIO EZR BTBD9 ZFC3H1 SLC5A3
ERRFI1 SOD2 YME1L1 PTPRJ SGMS2 HOOK2 FNDC3B HSPA8 CCNY BARX2 ABTB2 HAPSTR1 IRF6 EIF4A2 KDM2A NFKBIZ BIRC3 SKP1 HBP1 MBOAT2 APBB2 TP53BP2 ARRDC3 SEC24A TNIP1

Decreased expression (100):
GAPDH MT2A TMSB10 IFI27 MT1X FTL NDRG1 POTEF KRT19 PTMA RPL23 HMGA1 ISG15 S100A6 DCBLD2 VIM B2M RPL35A IFI6 ZFP36L1 HLA-B TPT1 COXFA4L3 S100A10 ACTG1
RPS19 RPL19 EFNA5 ITGA2 NUCKS1 ALCAM HSP90AA1 CD2AP GPRC5A MMP7 LY6E RPLP1 IFITM1 PKM BICC1 FTH1 TSC22D2 JUP RPS21 SLC38A1 NFAT5 RPS23 RPS25 RPS8 RPL34
EHBP1 PMP22 TGM2 IFI16 ATP1B1 RPL11 CNRIP1 LGALS3 HIF1A IFITM3 RPLP0 PTPN12 RPS14 NRG3 S100A11 MUC1 LOC112694756 CSTB SP100 BCL2L1 EGR1 MUC4 FAM162A PFN1 EIF2AK2
RBPJ RTN4 RNF213 RAD51B RPS24 B4GALT5 TPI1 RPS29 TAGLN2 CD47 ITGA3 RPS6 RBCK1 RPL9 NPEPPS LCN2 GNAS ENO1 ARPC2 ACTN4 RPL37A TOP2A RPL36 P4HB TNFRSF6B
